Set: PSB-11
Species: Homo sapiens
Database: Enrichr library LINCS L1000 Chem Pert Consensus Sigs
Set type: genes differentially expressed after treatment with a drug or compound
Resource: https://maayanlab.cloud/sigcom-lincs/#/Download

Up-regulated or higher (246):
AAMDC, ABHD4, ADCY3, ADD3, ADGRF5, ADGRG2, ADIRF, ADM, AKAP8, ALDH1A3, ANK2, AOC1, AOPEP, AQP1, ARHGAP29, ARHGEF10, ARMCX1, ARMCX2, ATP1A1, ATP6V0A4, AUTS2, BBOX1, BCS1L, BEX1, BPHL,
BPIFA1, BSPRY, C2CD5, C7, CAB39, CALB1, CAPG, CASP2, CCNF, CD40, CD81, CDC20, CDC25B, CDC42SE1, CDC45, CDC7, CDH16, CDH6, CEACAM5, CEACAM6, CEBPZ, CFI, CHEK1, CLDN10, CLDN4,
CLEC11A, CLIC1, CLINT1, CNDP2, COCH, COL4A3, COX7A1, CPB1, CRIP1, CRYAB, CSNK2B, CSRP2, CTNNAL1, CTSH, CTTN, CXCL14, CYB5A, CYBA, CYP1A1, CYP1B1, CYP4B1, DEFB1, DNAJA3, DNAJB1, DPEP1,
EAF2, ECM1, ECM2, EDNRA, EIF3G, EIF6, ELF3, EPB41L4B, EXO1, FAM111A, FARSA, FBP1, FBXL12, FGF9, FIBP, FOSL1, FOSL2, FXYD2, G0S2, GAD1, GALNT14, GALNT6, GAP43, GATAD2A, GMDS,
GPI, GRPEL1, GRWD1, GSTP1, GSTZ1, GULP1, HERC5, HILPDA, HJURP, HK2, HNRNPL, HS3ST1, HSPA8, IER3, IFI6, IGFBP5, IGFBP6, IRAK3, ISL1, JAG2, JCHAIN, KCNE4, KCNJ15, KCTD12, KRT13,
KRT19, LAMB1, LAMP5, LDB2, LGALS3, LGALS3BP, LIPT1, LMO2, LRP4, LY6E, LY86, MAL, MALL, MCUR1, MELK, MGP, MMD, MMP7, MSMB, MTCL1, MX2, NDRG1, NELL2, NETO2, NFE2L2,
NFIB, NKX3-1, NMI, NPY, NQO1, NR2F1, NRN1, PAK1, PAK1IP1, PCDH8, PDE1A, PDZK1IP1, PFKP, PHLDA1, PLA2G4A, PLAAT4, PLCL1, PLIN2, PLN, POLE2, PRKCH, PRPF4, PRPS2, PSMB10, PSMB9,
PSMD4, PTGER3, RAB25, RAPGEF4, RBBP8, RBM34, RBM47, RCN1, RETREG1, RGL1, RGS17, RGS5, RIPK4, RNF128, RPL36, RRM1, RRP8, SCYL3, SDC4, SERPINB2, SH3YL1, SIRT3, SLC15A2, SLC19A2, SLC1A1,
SLC25A37, SLC2A5, SLC3A1, SLC75A1, SLIRP, SMAD3, SMAGP, SMS, SMYD2, SORD, SORL1, SP100, SP110, SP140L, SPINK1, SPRED2, SPRR3, SRPX2, STK32B, STK39, STUB1, SYT1, TACSTD2, TAF10, TFF3,
TIPARP, TMC5, TMED3, TNFRSF21, TPD52L2, TPM2, TRIM14, TRIP13, TUFT1, UMOD, VAT1, VSNL1, WASHC4, WDR3, WDR43, WDR7, WEE1, XPO7, XRCC5, ZFPM2, ZNF395

Down-regulated or lower (248):
A2M, ABCA2, ADAMDEC1, ADAMTS5, ADGRG6, AGA, AK1, ALDH1A1, ALDH2, ALDH5A1, AMIGO2, ANKRD10, ANPEP, APOA1, APOD, ARG1, ARL6IP5, ARPP19, ASGR1, ASNS, ATP11B, ATP2B1, ATP6V1D, ATP8A1, C1RL,
CACNA2D2, CALML5, CAMK2N1, CCL13, CCL8, CCNB1IP1, CD14, CD164, CD200, CDC16, CDK14, CDK2AP1, CEACAM8, CEBPB, CHAC1, CHI3L1, CHP1, CHST12, CLC, CLEC2B, COL18A1, COL4A2, COL4A5, COL5A2, COL6A1,
COL6A2, COMMD3, COMP, CPNE3, CPS1, CREG1, CSF2RB, CSRP1, CSTA, CTH, CTSS, CXCL1, CXCL13, CXCL2, CXCL3, CXCL8, CXCL9, CYP2E1, CYP3A7, DAPK1, DEFA4, DEPTOR, DHCR24, DHRS2, DHX40,
DMAC2L, DPP8, DPYSL2, ELL2, ENPP1, ENPP2, EPHX1, FADS1, FADS2, FAM117A, FAM171A1, FASN, FBXL7, FCER1G, FCN1, FGA, FGB, FGL1, FGL2, FMO5, FN1, FOS, FZD6, GABARAPL2, GAS6,
GASK1B, HBD, HGSNAT, HIRA, HLA-DPB1, HMGCS2, HOXB2, HP, HPR, IDO1, IFITM3, IGF2R, IGFBP1, IGSF1, IL1R1, IL2RB, IL6ST, INHBA, ITGB5, ITIH2, KAT2B, KCNMB1, KDELR3, KIF5B, KLHL21,
KLK6, KRT17, LASP1, LGR5, LITAF, LMAN1, LRIG1, LRRC59, LUC7L3, LYZ, MAGEA3, MAGEA6, MAN1A1, MAN2A1, MAOA, MAP7, MAPK6, MCOLN1, MCTP2, MICALL1, MLXIP, MME, MPO, MYB, MYO5C,
NDFIP1, NFATC3, NNMT, NRIP1, NUPR1, OGFOD3, ORAI3, ORM1, OSBPL9, OXA1L, P4HA1, PCDH9, PCSK6, PERP, PHACTR2, PHYH, PIGB, PLA2G2A, PLOD2, PLXND1, PON3, PPBP, PPT1, PRKAR1A, PTGER4,
RAB32, RAB7A, RAD21, RBL2, RBPMS, RELB, RFX5, RIMS3, RIPK2, RUNX3, RXRA, RYBP, S100A12, S100A4, S100A6, S100A7, S100A8, S100A9, SCD, SDC2, SDCBP, SEC23A, SEC31A, SEC62, SEC63,
SERINC1, SERPINA1, SERPINA3, SERPINA5, SESN1, SH3BGRL, SLC38A1, SLC38A2, SLC39A8, SLC46A3, SLC7A11, SMARCC2, SMC1A, SNX6, SOD2, SPON1, SPON2, SPTSSA, SQLE, SRGN, SST, SSX1, ST3GAL1, TBC1D31, TDO2,
TGFBI, TMCC1, TMEM135, TMEM45A, TNFSF4, TNS3, TRAM1, TRIB3, TRPS1, TST, UBE4B, UGDH, UGT2B15, UGT2B17, UGT2B28, VCAM1, WDR11, WSB1, WWOX, YME1L1, YTHDF3, ZEB1, ZHX2
